# CPC014 PC3 24H-hts 10859-10.0

Organism: Homo sapiens
Source: Enrichr library LINCS L1000 Chem Pert
Set type: genes differentially expressed after treatment with a drug or compound
Resource: https://clue.io/

Up-regulated or higher (105):
- ABCC8 (ATP binding cassette subfamily C member 8)
- ADH5 (alcohol dehydrogenase 5 (class III), chi polypeptide)
- ADRA2B (adrenoceptor alpha 2B)
- AHCYL2 (adenosylhomocysteinase like 2)
- AOX1 (aldehyde oxidase 1)
- AP1S1 (adaptor related protein complex 1 subunit sigma 1)
- APOE (apolipoprotein E)
- ARID4B (AT-rich interaction domain 4B)
- ATXN10 (ataxin 10)
- BCL7C (BAF chromatin remodeling complex subunit BCL7C)
- BEX4 (brain expressed X-linked 4)
- C1QA (complement C1q A chain)
- C1QB (complement C1q B chain)
- CALD1 (caldesmon 1)
- CAPRIN1 (cell cycle associated protein 1)
- CCKBR (cholecystokinin B receptor)
- CCNA2 (cyclin A2)
- CCND2 (cyclin D2)
- CDK10 (cyclin dependent kinase 10)
- CEBPD (CCAAT enhancer binding protein delta)
- CFAP68 (cilia and flagella associated protein 68)
- CLEC4A (C-type lectin domain family 4 member A)
- COPS7B (COP9 signalosome subunit 7B)
- COPS8 (COP9 signalosome subunit 8)
- CPD (carboxypeptidase D)
- CYP1A2 (cytochrome P450 family 1 subfamily A member 2)
- DCAF11 (DDB1 and CUL4 associated factor 11)
- DCTD (dCMP deaminase)
- DPT (dermatopontin)
- DR1 (down-regulator of transcription 1)
- DST (dystonin)
- DTNA (dystrobrevin alpha)
- DYNC1LI2 (dynein cytoplasmic 1 light intermediate chain 2)
- ECEL1 (endothelin converting enzyme like 1)
- EFCAB11 (EF-hand calcium binding domain 11)
- EMG1 (EMG1 N1-specific pseudouridine methyltransferase)
- EPAS1 (endothelial PAS domain protein 1)
- EPS8L1 (EPS8 signaling adaptor L1)
- ETV2 (ETS variant transcription factor 2)
- FAM234B (family with sequence similarity 234 member B)
- FEZ2 (fasciculation and elongation protein zeta 2)
- FOXN3 (forkhead box N3)
- FZD9 (frizzled class receptor 9)
- GREM1 (gremlin 1, DAN family BMP antagonist)
- GTPBP8 (GTP binding protein 8)
- H2BC8 (H2B clustered histone 8)
- HAVCR1 (hepatitis A virus cellular receptor 1)
- HNRNPH3 (heterogeneous nuclear ribonucleoprotein H3)
- HTR5A (5-hydroxytryptamine receptor 5A)
- IDUA (alpha-L-iduronidase)
- IFT122 (intraflagellar transport 122)
- IQGAP1 (IQ motif containing GTPase activating protein 1)
- ISYNA1 (inositol-3-phosphate synthase 1)
- ITGA2B (integrin subunit alpha 2b)
- ITPR1 (inositol 1,4,5-trisphosphate receptor type 1)
- KDM4A (lysine demethylase 4A)
- LHFPL6 (LHFPL tetraspan subfamily member 6)
- LILRA5 (leukocyte immunoglobulin like receptor A5)
- LMO4 (LIM domain only 4)
- LOC220594
- LONP2 (lon peptidase 2, peroxisomal)
- LOX (lysyl oxidase)
- MAB21L1 (mab-21 like 1)
- MAP2K2 (mitogen-activated protein kinase kinase 2)
- MEIS3P1 (Meis homeobox 3 pseudogene 1)
- MT1G (metallothionein 1G)
- MTMR7 (myotubularin related protein 7)
- NBR1 (NBR1 autophagy cargo receptor)
- NCR3 (natural cytotoxicity triggering receptor 3)
- NEU2 (neuraminidase 2)
- NOS3 (nitric oxide synthase 3)
- NOTCH2 (notch receptor 2)
- NRG1 (neuregulin 1)
- PATJ (PATJ crumbs cell polarity complex component)
- PBX1 (PBX homeobox 1)
- PLCE1 (phospholipase C epsilon 1)
- PMEPA1 (prostate transmembrane protein, androgen induced 1)
- POGLUT2 (protein O-glucosyltransferase 2)
- POLR2B (RNA polymerase II subunit B)
- PPP2R5B (protein phosphatase 2 regulatory subunit B'beta)
- PPP6R1 (protein phosphatase 6 regulatory subunit 1)
- PRAMEF11 (PRAME family member 11)
- PRPSAP2 (phosphoribosyl pyrophosphate synthetase associated protein 2)
- PRR14 (proline rich 14)
- PTGES (prostaglandin E synthase)
- PTPRC (protein tyrosine phosphatase receptor type C)
- PTPRO (protein tyrosine phosphatase receptor type O)
- PWP1 (PWP1 homolog, endonuclein)
- SFI1 (SFI1 centrin binding protein)
- SRCAP (Snf2 related CREBBP activator protein)
- STK10 (serine/threonine kinase 10)
- STUM (stum, mechanosensory transduction mediator homolog)
- SYNRG (synergin gamma)
- TALDO1 (transaldolase 1)
- TANC2 (tetratricopeptide repeat, ankyrin repeat and coiled-coil containing 2)
- TCF21 (transcription factor 21)
- TCP11L1 (t-complex 11 like 1)
- TDRD3 (tudor domain containing 3)
- TJAP1 (tight junction associated protein 1)
- TNFAIP8 (TNF alpha induced protein 8)
- TXNRD1 (thioredoxin reductase 1)
- UBAP2L (ubiquitin associated protein 2 like)
- UGT8 (UDP glycosyltransferase 8)
- WASHC3 (WASH complex subunit 3)
- WSB1 (WD repeat and SOCS box containing 1)

Down-regulated or lower (140):
ABCA5, ACSBG1, ACTN4, ACTR5, ADAMTS7, ADCY1, ADM, AHNAK, AIMP2, AKT1, AKT3, ALMS1, AMD1, AMH, AMZ2, ANKRD36BP2, AP1M2, APOC2, APOC4, ARHGAP25, ASB1, ASGR2, ASXL2, ATG4B, ATP6V0A2,
ATRX, B3GALT1, BBS4, BCKDK, BLCAP, BMP1, BMP7, BRCA2, BTC, C22orf31, C2CD2, C6orf62, C9, CACNA1E, CADM4, CAPRIN2, CAPZA2, CARD10, CASP3, CBS, CCL18, CCL5, CD84, CD86, CDC34,
CDHR5, CDK5RAP3, CDKL5, CDV3, CEP83, CES3, CHD9, CHKA, CNOT4, CNTLN, CNTNAP1, COASY, COG7, CPNE6, CROCC, CYP1A1, DAXX, DDOST, DDR1, DEGS1, DNASE1L1, DSCC1, DUSP3, EBAG9, EDA,
EED, EHMT1, EIF2AK1, EIF4EBP1, EPO, EPRS1, ESRRA, ESS2, EXOSC2, FCAR, FERMT2, FGFR2, GABRG2, GABRR2, GALNT11, GART, GAS2, GFER, GFI1B, GGA1, GMIP, GRAMD1B, GTPBP4, HLF, HMGCS1,
HNRNPU, HOMER3, HOXA5, HROB, IKBKE, KYAT3, LINC00652, LINC01558, LSR, LYRM1, MEF2C, METRN, MYL9, NRIP1, NUDT21, NUP133, OXCT1, P4HTM, PRKACA, RBM15B, RPS6, RTL10, S100A13, SH3BP5, SINHCAF,
SPX, STAT5B, SZRD1, TCERG1, TFDP1, TIMM17B, TOP2A, TPD52L2, TRIB1, TSPAN4, TSPAN6, UBE3B, VPS72, YJU2, ZC2HC1C
